# CPC006 WSUDLCL2 6H-BRD-K31342827-12.12

Organism: Homo sapiens
Source: Enrichr library LINCS L1000 Chem Pert
Set type: genes differentially expressed after treatment with a drug or compound
Resource: https://clue.io/

Up-regulated or higher (45):
ACKR4, ALDOB, AMACR, APOBEC3G, ATP2B1, ATP4B, B4GALT7, BAHCC1, BNIP3, BPIFA1, BTF3P11, C9, CA9, CADM4, CALM1, CCL18, CEP170, CEP97, CWC25, CYP2A7P1, DLK2, DNAJB5, DPT, EIF5B, ELOVL6,
ETHE1, EYA2, FBLN2, FGA, FXYD5, GAB2, GPN2, HNRNPA3, KCNJ12, KIF18B, NR0B1, NR3C1, NRP1, PDE4DIP, PKLR, RSU1, TDRD3, TEX41, TMEM97, ZNF814

Down-regulated or lower (97):
AAK1, ABCD3, ACO2, ADM, AMPD2, ANK1, ANXA7, AP1S1, ASAP2, ATP6V0E2, BLVRA, BLZF1, BMP7, CA4, CAPNS1, CAV1, CBFA2T2, CCDC15, CCDC6, CD63, CEP104, CEP72, COMMD4, COX7C, CPA2,
CRHR1, CTBP2, DDX31, DDX60, DNTTIP2, DOCK6, DPF2, DPT, EIF4B, ELAVL1, ERAP1, ETF1, FBLN1, FMO2, FUBP1, FUT9, GOLGA2, GRN, H4C4, HDAC6, HEMK1, HEY1, HOXB8, ICAM2, IKBKB,
IKBKE, IL6ST, ILK, ITIH3, JPT2, KCNQ1, KIF15, KIF5C, KLHL27, L1CAM, LAMB4, LGALS8, LILRA2, MAOB, MEAK7, MELK, MFNG, MRPL11, MTCL1, NABP1, NTRK2, NUMA1, OTUB1, PAIP1, PODNL1,
PPP1R14B, PPP1R7, PRKAR1A, PRKAR1B, PRKCI, RHOV, RNF19A, SMYD3, SNHG20, SPIDR, ST6GAL1, STX1A, SUB1, TAPBPL, TBC1D9, TNFRSF9, UBE3C, WASHC4, YWHAE, ZNF33B, ZWINT, ZXDB
